Organism: Homo sapiens
Source: CM4AI KOLF21J CRISPRi Gene Perturbation Atlas, Harmonizome

Up-regulated genes (213):
A3GALT2, ACY3, AKNAD1, ALKBH8, ALOX15, AMER3, AMN1, ANKRD34A, APOL3, ATP1B2, AVPR1B, BMX, BSDC1, BTNL8, C10orf67, C15orf62, C2CD4B, C9orf57, CA10, CBLC, CBLIF, CCDC107, CCDC134, CCDC83, CCR1,
CD24, CD80, CDH19, CEP295NL, CERKL, CETP, CFAP54, CHAT, CHKA, CHRDL2, CLDN34, CLEC4E, CLEC5A, COA8, COL28A1, COXFA4L2, CRMP1, CYP1A1, DAZAP1, DGCR2, DNAJB13, DNAJB6, DYNAP, EMC2, EMC7,
EMILIN1, ENPP1, ENTPD2, EPOP, ESRP2, EXOC3L4, F2RL3, FABP9, FAM240C, FBXO39, FN3KRP, FNDC7, FPR2, FRG2C, FSD2, FTH1, GALR3, GCGR, GCKR, GIT1, GJA10, GNAI1, GOLGA6L7, GPBAR1, GPI,
GPR83, GREM1, GRINA, GSN, GSTM3, H4C13, H4C15, HERPUD2, HKDC1, HORMAD1, ICAM2, IL2RA, INTS6L, ITPKA, IVD, JARID2, KCNA5, KCNA7, KCNE2, KRT222, KRT86, KRTAP5-9, LAMTOR1, LCTL, LGI3,
LOC124903317, LPO, MAP4K4, MBLAC1, MBOAT4, MILR1, MMACHC, MS4A13, MYLIP, NBPF10, NDST4, NDUFB6, NEDD9, NHERF2, NHLH2, NIPAL4, NLRP2B, NPC1L1, NXPE1, ODAPH, OOSP3, OPRM1, OR2J2, OXGR1, P2RY13,
PAQR8, PARD6A, PCDHGB4, PDCD6IP, PDE6A, PF4V1, PGA3, PIK3C2G, PIWIL3, PKD2L1, PLA2G12B, PLA2G4D, PLCZ1, PLET1, PLPP7, PNLDC1, PPEF2, PROSER3, PRSS37, PTCRA, PTPN7, RAPH1, RGCC, RGR, RGS20,
RNASE6, RNF224, ROPN1L, RPLP1, RPLP2, RPS27L, RSPH1, SERPINA12, SGCA, SIAH3, SIX2, SLC22A14, SLC30A2, SLC39A4, SLC5A10, SLC6A17, SMIM40, SMIM45, SOX21, SPATA4, SPRY2, STARD5, STMND1, STPG3, SUDS3,
TAL2, TAS2R13, TERB1, TEX35, TFDP2, TH, THEMIS, TMC2, TMEM11, TMEM151A, TMEM217, TMEM259, TMEM86A, TNFAIP3, TNS4, TRAPPC3L, TRAT1, TRIM31, TRIM55, TSPAN1, TTLL8, TXNDC15, UGT1A9, ULBP1, VEZT,
VWA3B, VWA7, WDR47, WDR83OS, WFDC13, XCL1, YWHAE, ZMYND10, ZNF267, ZNF48, ZNF804B, ZNG1C, ZSCAN2

Silenced gene: YPEL5
